Gene list: Determine Depletion Setdb1 Thp-1 GSE103409 1
Species: Homo sapiens
Database: Enrichr library RNAseq Automatic GEO Signatures Human
Study: GSE103409
Set type: genes differentially expressed between conditions of a GEO RNA-seq study

Up-regulated or higher (250):
ADGRL2, AGGF1P2, AKAP9, AMOTL2, ANKFY1, ANKIB1, ANKRD50, APOBEC3F, APOL1, ARHGEF34P, ARHGEF40, ASCC3, BAHCC1, BAZ1A, BAZ2B, BCOR, BLTP1, BLTP2, BOD1L1, BRD8, BTAF1, CA2, CA3, CACNA1E, CASP8,
CCDC142, CEP192, CEP295, CHD8, CICP14, CLDN23, CMPK2, CMTR1, CNOT1, CNR1, CRAMP1, CRYBG3, CTD-2245F17.3, CTD-2561J22.2, CUL3, CYBC1, DCBLD1, DDX3X, DDX3Y, DEPDC5, DHX29, DHX36, DHX38, DHX8, DIDO1,
DISP2, DNAJC13, DNM1P47, DOCK7, DTX3L, DYNC1H1, EFCAB13, EIF4G1, ELF1, ELF2, EPC2, ERCC6, EXOC7, FAM241A, FAM27E3, FASTKD2, GAB1, GCN1, GGA3, GIMAP2, GMIP, GOLGA8R, GPATCH8, GRAMD1B, GTF2I,
H2AC25, HECTD4, HELQ, HERC4, HERPUD2, HIF1A, HOXA13, HP, ICE1, IER5, IFIT2, IFIT3, ITPR1, JADE2, KIAA1328, KIF13B, KLF11, KLF4, KMT2A, KMT2B, KPNA5, LEMD3, LRRC37A4P, LTB4R2, MAP10,
MAST2, MED12, MED23, MLKL, MTOR, NBPF10, NCOA7, NFRKB, NOA1, NOD1, NOP9, NUP160, NUP42, OR52K3P, OTUD4, PARP14, PARP4, PCDHB13, PCDHB14, PCDHB2, PCDHGA1, PEAK1, PHACTR4, PHIP, PHLDB1,
PIK3CG, PKD1P5, PLCL2, PML, PNMA1, PNPT1, POLR2B, PPM1D, QRICH1, RANBP2, RBM12B, RBM43, RERE, REXO1L1P, REXO1L8P, RNF139, RNF213, RNF31, ROBO1, ROCK2, RP11-488L18.4, RP11-548K12.3, RP11-555K2.2, RP11-685B14.3, RTCB,
RTL5, RTP4, SAMD9, SAP130, SCAF11, SETD1B, SIN3A, SKIDA1, SLFN12, SLX4, SMAD4, SMARCA5, SMCHD1, SOBP, SP110, SP9, SPEN, SPG11, SRCAP, STARD8, STRIP1, SUOX, SUPT6H, SYNJ1, TAF7,
TASOR, TBC1D8B, TIGD7, TMEM106A, TNFSF10, TNKS2, TOR1B, TP53BP1, TPBG, TRIP12, TSTD2, TTC3P1, UBR4, UBR5, USP19, USP25, WASHC4, WDFY4, XRCC1, XRN1, YEATS2, ZBED6, ZBTB40, ZC3H13, ZIK1,
ZKSCAN7, ZNF100, ZNF107, ZNF136, ZNF142, ZNF160, ZNF253, ZNF257, ZNF268, ZNF274, ZNF28, ZNF302, ZNF320, ZNF324B, ZNF347, ZNF354A, ZNF43, ZNF439, ZNF440, ZNF45, ZNF480, ZNF493, ZNF496, ZNF501, ZNF506,
ZNF518A, ZNF525, ZNF528, ZNF549, ZNF559, ZNF567, ZNF606, ZNF610, ZNF611, ZNF618, ZNF658, ZNF669, ZNF687, ZNF7, ZNF724, ZNF737, ZNF75A, ZNF765, ZNF772, ZNF788P, ZNF829, ZNF845, ZNF98, ZNF99, ZNFX1

Down-regulated or lower (250):
PRG2, TCEAL4, OSTC, SEPTIN5, SLC39A3, PFDN2, KGD4, CTD-2192J16.22, QPRT, CPQ, CDIPT, TAPBP, ZDHHC4, SSU72, ATP6V0B, ATP6V1F, DBI, MAPKAPK2, TMUB1, NPC2, CD81, FTL, S100A10, SLC35B1, PRKACA,
LRP3, MICOS10, APIP, SFT2D1, EMC8, TMEM219, ARL1, SCNM1, BBLN, COPZ2, TMEM9, RTL8C, TRAM1, GNA15, ANXA11, METRN, ZNHIT1, SDR39U1, COX7A2L, WBP2, LAMTOR5, DGUOK, TP53I11, FUCA2, GNAS,
SLC39A1, CLN6, SDHC, QPCTL, RAD23A, MKNK2, LMAN2, TMEM120A, FAM3C, NT5C3B, SSR2, ISCU, SERP1, NOP10, JTB, MATK, PDIA6, DERL2, SLC2A8, USB1, ATP6V0E1, SLPI, OAZ2, HPCAL1, AGT,
MANF, PTP4A2, CIAO2B, DRC8, MVD, GPR137, MARCKSL1, C1orf21, PSMC4, MFSD1, SPRYD3, TPP1, GABARAP, AP3S1, EMC6, YIPF2, TMEM183A, UBE2E2, NQO1, CRTAP, EGFL7, PDIA5, ADIPOR1, VASP, BRK1,
SEC13, TMEM179B, UTS2, RAB7A, RWDD1, UAP1, MBD2, PABPN1, PYCR1, SHARPIN, RNASEK, REXO2, C12orf75, TSPAN13, PIGX, SEC22B, BEX3, RPN1, SEC61B, ITM2B, ERGIC1, BID, TLE5, TMED2, CAMK1,
COA6, VIM, EI24, YKT6, SCARB1, CHCHD1, UBE2B, CIAO2A, CDK4, KCNK6, NTAN1, BABAM1, FXYD5, TMEM14C, UGT3A2, RTN4, SEC61G, DPP4, KDELR1, LAPTM4B, ANXA5, IMPDH1, SH3BGRL3, MGST3, UBE2R2,
BSG, HVCN1, CCL5, FCGR2A, PPIB, RITA1, SLC25A23, PDIA3, MSMO1, RP11-34P13.15, BAX, PRDX1, DYNLRB1, SPATA31F3, PLOD3, DUSP7, PPIC, ARF5, SELENOK, SPCS2, OS9, CRELD2, PTEN, DMTN, BASP1,
RAP1A, CLTB, MPC1, MAP2K2, NINJ2, NACC1, CALR, LAMP1, COPRS, UBAC1, RPN2, MGST1, RAB32, CISD3, MTARC1, PPP4C, MSANTD3, KDELR2, SNX22, P4HB, CALM1, PIGS, GGPS1, GDI1, CSTB,
SETDB1, GNG4, GUK1, VEGFB, SAMD1, FSCN1, TPMT, ATP6AP2, CISD2, TIMM17A, XBP1, MLF2, PNOC, CTDNEP1, MAP1LC3B, CYB5A, SNRNP27, CBS, TIMMDC1, SMCO4, SPG21, ERO1A, MAGED2, SEMA4A, MPV17,
OAF, DUS1L, TMEM35B, CHPT1, NUCB1, BSCL2, ACBD6, KRT10, HYOU1, SMS, VAT1, RPS6KB2, BCAT1, CRYBB1, FAM220A, GLO1, CDK2AP1, TMEM214, POLR2E, LIN7C, PARVB, ATOX1, FNDC10, LY86, MXRA7
